# Microrna-Seq Over-Abundance Mir-140-3P Isomirs GSE144360 1

Organism: Mus musculus
Source: Enrichr library RNAseq Automatic GEO Signatures Mouse
Set type: genes differentially expressed between conditions of a GEO RNA-seq study

Up-regulated or higher (250):
1700020L24Rik Abcb1b Abi1 Actr3 Adamtsl4 AIM1 Akna Amotl1 Appbp2 Arhgap21 Arl6ip5 Arpc1a Atf2 Atf6 Atp1b1 B4galt5 Bcl2l1 Bcor Bid Bin3 Bloc1s2 Bzw1 Ca9 Cachd1 Calu
Ccdc50 Ccl2 Cd44 Cd47 Cdk6 Celf1 Cflar Chl1 Cmtm4 Col4a5 Creb3l1 Ctbp1 Ctsl Cyp26b1 Dazap2 Dcbld2 Ddx6 Dhx40 Dio2 Dll1 Dlst Dok5 Dse Dync1li2 Ece1
Eeig1 Egfr Eif2ak3 Eif2s1 Elovl6 Epc2 Erbin Etv3 Fads1 Fam114a1 Fam180a Fam20c Fbxo28 Fbxo32 Foxp4 Frmd4a Galnt3 Galnt4 Git1 Gm10273 Gm15280 Gm42674 Gna13 Golt1b Gosr1
Gpalpp1 Has2 Hbp1 Heatr5a Hmga2 Hr Hs2st1 Hspa13 Hycc1 Igf2bp1 Igfbp2 Igsf3 Il1r1 Il6st Inhba Insyn1 Irak2 Irak3 Irx3 Irx5 Itga2 Itgav Itgb3 Itpripl2 Kbtbd2
Kif5b Klhdc2 Klk8 Lancl3 Larp1 Lgals3 Litaf Lrrc58 Lrrc8c Ltbp4 Maml1 Man2a1 Map3k5 Mapk1ip1l Mecp2 Med13 Mex3c Mfap1b Mid1ip1 Mid2 Mindy1 Mmp10 Mmp12 Mmp3 Mr1
Mras Mtpn Mylk2 Myo10 Ncstn Ndst1 Neurl3 Nod2 Nos2 Numbl Nup62 Oaf Otud4 Pafah1b1 Pcdh1 Pcsk6 Pdgfra Pdia5 Plod1 Plpp3 Plscr1 Ppp4r2 Prep Prmt2 Prr13
Cap1 Ptbp3 Ptpre Pvr Pxdc1 Rab32 Rab8b Rai14 Ralb Rap1b Raph1 Rasa1 Rbfox1 Retreg3 Rgma Rin2 Rnf182 Rnf19a Rnf7 Ror1 RP24-560O24.2 S100a4 S1pr2 Scara5 Sec14l1
Septin2 Serpinf1 Sh2d4a Sh3kbp1 Sh3pxd2a Sh3pxd2b Sh3tc2 Siah1a Slc1a1 Slc1a2 Slc20a2 Slc22a23 Slc38a7 Slc49a4 Slc6a9 Slc7a11 Slc7a2 Slfn2 Slk Smap2 Smoc1 Sncg Snx9 Spire1 Spred1
St3gal1 Stat5b Stbd1 Stx11 Syngr2 Tap2 Tapbp Tasor2 Tax1bp1 Tcn2 Tex264 Tfb2m Tgfbi Tiam2 Tjp1 Tjp2 Tle3 Tmem123 Tmem51 Tnfaip8 Tnfrsf11b Tnfrsf1b Tnfrsf22 Tnfrsf23 Tns3
Tollip Traf6 Trf Trim35 Trim56 Trp53inp1 Trpv4 Tspan5 Tspan8 Ttyh2 Txndc5 Ube2l3 Usp24 Vldlr Wdr36 Wnt11 Yes1 Zbtb46 Zbtb7a Zc3h3 Zdhhc9 Zfyve1 Zhx2 Zmiz1 Znrf1

Down-regulated or lower (250):
Cbarp, Cd74, Crtap, Mbd4, Ddit3, Sprr1a, Hic2, Slc25a27, H2-Aa, Cbr1, Pfkm, Lce1a2, Zfp395, Ptprn, Zfp954, Ntsr2, Usp17ld, Colec12, Emd, Agl, Dpp10, Hexb, Slc27a1, Mat2a, Pnpla6,
Omd, Zfp184, Marveld1, Hsp90b1, Uap1l1, Gm11398, Lfng, Cpeb3, Homer1, Tspan6, Mccc1, R3hdm4, Enho, H4c9, Tmx1, Clec3a, Golm2, Ggcx, Adgrg6, Usp11, Fndc4, Calca, Rcn1, Igdcc4, Itih2,
Mdh1, Acsf2, Mgrn1, Cep85l, AC149090.1, Ehbp1, Chad, 5730596B20Rik, Midn, Armh4, Csn3, Polg2, Cybrd1, Gprasp2, Senp7, Sirt4, Arhgef6, Gtf2i, Gm5460, H1f3, Lxn, Egr4, Fgd4, Vit, Slc4a11,
Scai, Rassf7, Fam50a, Gm13988, Nucb2, Sertad1, Gm8783, Lzts3, Gm44715, Bex3, Dusp14, H1f5, Ier2, Mrgprc2-ps, Dnah1, Itgam, Usp17lc, Fos, Cnga3, Fosb, Nrk, H4c3, Zswim1, Efr3b, Ppl,
Rtl1, Maob, Cirbp, Serpine1, Rpl22l1, Il10ra, Mthfsd, Rph3a, Rnf130, Cyp39a1, Treml6, Nrip3, Rhob, Pfkl, Wdr6, Or2y7, Gmpr, Etfrf1, Kbtbd7, Gm5784, Gm2011, Camkk1, Pkd1l2, Pdk1, Hspa14,
Nefm, Egr1, Gm15801, Pgam1-ps2, Apobec2, Adcy2, Gm7162, Mt1, Sqor, Gm37515, H4c16, TAZ, Gm5380, Hoxa3, H1f4, Prkn, Heatr5b, Ccpg1, Nrbp2, Mmp19, Tpi1, Vmn2r-ps54, Ocrl, Atf3, Paqr3,
Vamp2, Msh2, Vmac, Bphl, Bnip3, Gprasp1, H4c12, H2-Eb1, Klf2, Mamdc2, Trpm5, F8, Ptov1, Plcg1, Gpsm1, Gpr50, Mybpc1, Ppa1, Aldoc, Clcn2, Aqp5, 2610524H06Rik, Zfp28, Ccdc80, Rasd1,
Jun, Gpr88, Pja1, Lpar2, Scml2, Klhdc7a, Cbx8, Acta2, Adhfe1, Snapin, H4c8, Slc25a33, Arl4d, Cdhr4, Pigp, Rad52, H4c14, Calr, Fancc, Zfp101, Clec18a, Sat2, Stxbp2, Castor2, Tmem98,
Aldh6a1, Hoxc8, Pnpla3, Tpp1, Osgin1, H2-DMb1, BC100451, Zfc3h1, Cpn1, E030030I06Rik, Gpr162, Rln1, Cnn1, Tubb4b, Arc, Tacstd2, Csf2ra, Unc119, Per1, Ifi30, Ccdc120, H2bc23, Nt5dc3, 4933427I04Rik, Sv2a,
Usp29, H4c4, Cd200, Plin2, Rapgef4, Cd209c, Slc16a4, H1f2, Mtmr4, Fap, Ccno, Pla2g5, Psg23, Coro6, Grem1, Gstz1, Adcy3, Odaph, Nell2, Ca3, Smarca1, Ccdc162, Ganc, Tcte2, Lrrn4cl

Study: GSE144360
